Organism: Homo sapiens
Source: Enrichr library LINCS L1000 Chem Pert
Set type: genes differentially expressed after treatment with a drug or compound
Resource: https://clue.io/

Up-regulated or higher (11):
CLN3, AKAP13, ARL6IP1, DICER1, FLJ42627, ITGBL1, TBC1D1, GLO1, CD81, C5, AURKA

Down-regulated or lower (9):
- ADK (adenosine kinase)
- CCDC40 (coiled-coil domain 40 molecular ruler complex subunit)
- CENPS (centromere protein S)
- CHRNG (cholinergic receptor nicotinic gamma subunit)
- DSG2 (desmoglein 2)
- GJD2 (gap junction protein delta 2)
- NOTCH1 (notch receptor 1)
- PROS1 (protein S)
- SHB (SH2 domain containing adaptor protein B)

Gene set: CPC001 VCAP 6H-pdgf receptor tyrosine kinase inhibitor i-10.0
